Organism: Homo sapiens
Source: Harmonizome dataset LINCS L1000 CMAP Signatures of Differentially Expressed Genes for Small Molecules
Set type: small molecule perturbation
Association: gene-small molecule associations by differential expression of gene following small molecule perturbation
Measurement: gene expression by L1000 assay

Increased expression (190):
EGLN3, KRT6B, GPNMB, MARCHF3, IFRD1, DMD, KRT6A, MMP1, GJA1, GADD45B, NFKBIA, CYB5R2, UCHL1, DDIT4, RELB, NQO2, S100P, 1060P11.3, NAMPT, EPB41L3, SOD2, ABHD3, GFPT2, MMP13, TP53BP2,
SH3GLB1, COL1A1, TGFBI, PIEZO2, ELANE, HECA, SERPINH1, DNAJA1, SLC7A11, ARAP2, MAN2B1, PTHLH, MMP9, CD163, MFAP5, PELI1, MMP10, CEMIP2, CRYAB, FN1, CA2, ZYX, TUBB2A, RGS2, RIOK3,
KPNA4, TAC1, TOX3, DDX10, EMP1, BTG2, HSP90AB1, CD55, HSP90AA1, FOXO1, DNAJB1, NFATC1, KLF6, ATG4A, CCL2, COL5A2, CD74, INHBA, ABHD4, P4HA2, BACE2, HSPH1, MLLT11, LIPG, PPP1R15A,
ANXA2, CD9, MBNL2, TNFAIP3, CDKN1A, SST, HSPA6, AKR1C1, HSPA1A, DUSP14, CXCL8, BMP2, SCG5, ADM, NTRK2, CTNNA1, COQ10B, CTSE, TUBB2B, GPC3, GBP2, RBMS1, NRCAM, TUBB6, NFIL3,
GCLM, SAT1, ID3, NR4A3, PLAUR, FOSL2, ATF3, TUFT1, SERPINA3, IFI27, ZFP36, FGF13, KLHL21, YPEL5, POSTN, PIR, COL4A5, CCN2, UBE2H, GPRC5A, XIST, JUN, PLIN2, ZNF165, PSME4,
MAFG, HSPD1, HSPB8, MAP1LC3B, PEA15, SFRP4, HOXB2, IGFBP5, GULP1, CHI3L2, GAREM1, WSB1, FOSL1, DNAJB2, TRPS1, ASPN, MTCH1, MAFF, TPM4, JMJD6, PLBD1, DNAJB9, GABARAPL1, AKR1C2, CLTB,
DNAJB4, TMBIM1, GCLC, MMP3, SPOCK1, ISG20, KLF9, MIR22HG, PTGER3, CADM1, TPP1, SCRG1, IL6, BAG3, CYTH1, CHI3L1, GADD45A, COL11A1, HSPB1, ZFAND5, RGCC, GLA, CLEC2B, OFD1, ODC1,
DDIT3, AHSA1, COL15A1, TXNRD1, COL4A6, MMP12, HSPA2, GEM, KRT7, JUNB, CHORDC1, ANKRD12, LOXL2, SOX4, HMOX1

Decreased expression (184):
ABCC4, ACP3, AKR7A2, ASPM, ATP5IF1, ATP5MC1, ATP5MC2, ATP5ME, ATP6V0E2, AURKA, B3GNT1, BDH1, BIRC5, BUB1, C7, CAPZA2, CCDC85B, CCL19, CCNA2, CCNB2, CCND1, CCNF, CDC20, CDC25A, CDC25B,
CDH1, CDK1, CDKN2C, CENPA, CENPE, CENPU, CHEK2, CKLF, CPA3, CRISP3, CRYBG1, CSRP1, CYBA, DACH1, DCK, DCXR, DDX3Y, DHCR24, DLGAP5, DNPH1, DPM3, DPYSL2, DTL, DUT, EBP,
EIF1AY, EIF4B, ELF3, ELOVL6, EMP2, ESPL1, ESR1, EVL, EZH2, FAM111A, FEN1, FOLR1, FXYD3, GATA2, GLOD4, GNG11, GPD1L, GSE1, H2AC25, H2AZ1, H2BC12, H2BC12L, HELLS, HLTF, HMG20B,
HMGB3, HMMR, HNMT, HOXA10, HPGD, ICMT, IFI44L, IFI6, IFITM1, IFITM2, IGF1R, JPT1, KAZN, KDM5D, KIF11, KIF15, KIF18B, KIF20A, KIF23, KIF2C, KLK2, KLK3, LAGE3, LBR, LEPR,
LIG1, LMNB1, LSM4, LY6E, MACROD1, MAD2L1, MCAM, MCM2, MELK, MET, METRN, MLPH, MRPL12, MYC, NCAPG, NDUFA3, NDUFB1, NEIL3, NEK2, NHERF1, NIPSNAP1, NME3, NME4, NREP, NUP210,
OXCT1, PAK4, PCLAF, PCNA, PDGFC, PHGDH, PLAAT4, PLCB4, PLK1, PLK4, POLR2L, PPA2, PPIH, PPP3CA, PRC1, PRKCB, PRR7, PTGDS, PTTG1, PYCR1, RAB26, RACGAP1, RAMP1, RAP1GAP, RGS10,
RPS4Y1, RRM2, RXYLT1, SATB2, SKP2, SLC15A2, SLC4A4, SMARCD2, SORD, SPC25, SPDEF, SPINT2, ST7, STEAP1, STK39, STMN1, STUB1, TARP, TBC1D16, TFF3, TFPI, TMPO, TNFSF10, TOP2A, TPX2,
TRIP13, TRMT5, TSPAN4, TYMS, UAP1, UBE2C, UQCR10, ZCCHC24, ZWINT

Gene set: BRD-K88510285_B675700.cdx_VCAP_24.0_h_0.04_um
